Gene list: DD-55-SD64_0.01uM
Species: Homo sapiens
Database: Harmonizome dataset NIBR DRUG-seq U2OS MoA Box Gene Expression Profiles
Description: Dose=0.01uM, 4-(8-(3-Nitrophenyl)-1,7-naphthyridin-6-yl)benzoic acid, Phosphodiesterase IV Inhibitors targeting PDE4C (Novartis, 9999276)
Link: https://pubchem.ncbi.nlm.nih.gov/compound/9999276
Set type: drug perturbation
Association: gene-drug perturbation associations by differential expression of gene following drug perturbation
Measurement: gene expression by RNA-seq

Increased expression (15):
APRT, KRT81, TIMM8B, CSNK2B, HSPB1, PKMYT1, VTA1, SF3B6, ROMO1, RRP9, RPL18A, PCOLCE, CDC20, UQCR11, IDH3G

Decreased expression (11):
- JPT1 (Jupiter microtubule associated homolog 1)
- TPST1 (tyrosylprotein sulfotransferase 1)
- LAPTM4A (lysosomal protein transmembrane 4 alpha)
- CISD2 (CDGSH iron sulfur domain 2)
- IRGQ (immunity related GTPase Q)
- SMIM26 (small integral membrane protein 26)
- RPL11 (ribosomal protein L11)
- DHRS2 (dehydrogenase/reductase 2)
- FBH1 (F-box DNA helicase 1)
- HLA-B (major histocompatibility complex, class I, B)
- DERPC (DERPC proline and glycine rich nuclear protein)
